# LJP005 HS578T 24H-dasatinib-0.37

Organism: Homo sapiens
Source: Enrichr library LINCS L1000 Chem Pert
Set type: genes differentially expressed after treatment with a drug or compound
Resource: https://clue.io/

Up-regulated or higher (81):
ACKR3, ADAMTS5, ADD3, AKR1C2, ALOX5AP, ANGPTL2, ARHGEF3, ASCL1, ATP9A, BAALC, BCL11A, BHLHE41, CHI3L1, CLDN10, COL10A1, COL11A1, CSGALNACT1, CST1, CXCL1, DARS1, DOK5, EHD3, EPHA3, ETNPPL, ETV1,
EVI2A, F13A1, FOXC1, FOXO4, GLS, HGF, HMOX1, HP, ID4, IGFBP5, KCNJ15, KCNN4, LINC00342, LMO3, MAN1A1, MDFIC, MMP12, MPO, MXRA5, NTRK2, PAN2, PDGFC, PLCB1, PLPP3, PRKD3,
PSD3, RAC2, RIDA, RPL31, RUNX1, SDC2, SELENOP, SLC14A1, SLC25A14, SLC39A4, SLC4A4, SLC5A3, SOX4, SPON1, SPP1, SSPN, SST, ST3GAL5, STC1, SULF1, SYT1, TMT1A, TNC, TRIB2, TRIL,
TRPS1, USP34, UST, VCAN, XIST, YPEL5

Down-regulated or lower (54):
- ALDH1A1 (aldehyde dehydrogenase 1 family member A1)
- ANXA5 (annexin A5)
- ATP1B1 (ATPase Na+/K+ transporting subunit beta 1)
- AXL (AXL receptor tyrosine kinase)
- CAVIN1 (caveolae associated protein 1)
- CCNF (cyclin F)
- CD24 (CD24 molecule)
- CDC42 (cell division cycle 42)
- CDC6 (cell division cycle 6)
- CDH1 (cadherin 1)
- CDK1 (cyclin dependent kinase 1)
- CENPU (centromere protein U)
- CNDP2 (carnosine dipeptidase 2)
- COL5A1 (collagen type V alpha 1 chain)
- CPM (carboxypeptidase M)
- CXCL10 (C-X-C motif chemokine ligand 10)
- DDX3Y (DEAD-box helicase 3 Y-linked)
- DKK1 (dickkopf Wnt signaling pathway inhibitor 1)
- DTL (denticleless E3 ubiquitin protein ligase adapter)
- EIF1AY (eukaryotic translation initiation factor 1A Y-linked)
- EZH2 (enhancer of zeste 2 polycomb repressive complex 2 subunit)
- GADD45B (growth arrest and DNA damage inducible beta)
- GALE (UDP-galactose-4-epimerase)
- GINS1 (GINS complex subunit 1)
- HLA-DQA1 (major histocompatibility complex, class II, DQ alpha 1)
- HSPA2 (heat shock protein family A (Hsp70) member 2)
- JCHAIN (joining chain of multimeric IgA and IgM)
- KLF4 (KLF transcription factor 4)
- KMO (kynurenine 3-monooxygenase)
- LAMA3 (laminin subunit alpha 3)
- MAFF (MAF bZIP transcription factor F)
- MCM2 (minichromosome maintenance complex component 2)
- MCM5 (minichromosome maintenance complex component 5)
- MELK (maternal embryonic leucine zipper kinase)
- MSMB (microseminoprotein beta)
- MYBL2 (MYB proto-oncogene like 2)
- ODC1 (ornithine decarboxylase 1)
- PLAC8 (placenta associated 8)
- POLE2 (DNA polymerase epsilon 2, accessory subunit)
- PRKCH (protein kinase C eta)
- RAB2A (RAB2A, member RAS oncogene family)
- RPS4Y1 (ribosomal protein S4 Y-linked 1)
- RRM2 (ribonucleotide reductase regulatory subunit M2)
- SEC22B (SEC22 homolog B, vesicle trafficking protein)
- SERPINE1 (serpin family E member 1)
- SLPI (secretory leukocyte peptidase inhibitor)
- STMN1 (stathmin 1)
- SUV39H1 (SUV39H1 histone lysine methyltransferase)
- TPM1 (tropomyosin 1)
- TUBB2A (tubulin beta 2A class IIa)
- TUBB6 (tubulin beta 6 class V)
- UBE2C (ubiquitin conjugating enzyme E2 C)
- ZNF185 (zinc finger protein 185 with LIM domain)
- ZWINT (ZW10 interacting kinetochore protein)
